Organism: Homo sapiens
Source: Enrichr library Table Mining of CRISPR Studies
Set type: hits from tables of published CRISPR screens

Genes (13):
ELMO1 SDC3 CORIN STAU2 ACAA2 DNAH11 SIPA1L2 ZNHIT3 COL19A1 MYH9 SENP6 N4BP2 TCF7L2

Gene set: Yucatan miniature ggta indels pigs, PMC6946973 (Table1)
Study: PMC6946973
